Set: Paf1 Promoter-Proximal Pausing Polymerase GSE70408 1
Species: Homo sapiens
Database: Enrichr library RNAseq Automatic GEO Signatures Human
Study: GSE70408
Set type: genes differentially expressed between conditions of a GEO RNA-seq study

Up-regulated or higher (250):
CCDC71L, MT1X, DNAJB9, IL11RA, FAM53C, ZNFX1, ZFYVE1, OR2A20P, MCRIP1, TUBB2A, SPEF1, DPH3, ZNF324, SIK1, C4A, ELOVL1, MFSD12, ASB6, DUSP1, HMGA2, WNT9A, CASP7, SLC10A3, UBE2F-SCLY, PMAIP1,
TMEM150A, ZNF503, PPIF, RRP8, SHANK3, PITHD1, CDC34, ZBTB34, ACSBG1, ABCC5, CALR, DAGLB, VAMP1, RTL8C, ARL4D, TRIAP1, ULBP2, FASTKD5, DKK1, GTF2B, SLC25A3, MSX1, ATG16L1, STARD4, PJA1,
BORCS7-ASMT, RPL3L, HES2, GPATCH11, CKB, LMBR1L, ATP6V1D, OSCAR, ZFAND5, MYLIP, RP11-10O17.1, HES6, FERMT2, SUPT6H, RGS2, CALM1, EIF5A2, ELOF1, BCL2L11, SMG8, DAPK3, KHDC1L, PIM3, JUN, CD68,
SPRING1, RMDN3, PLEKHO2, DUSP14, POLG, FLNA, RELT, BCL2L12, TNFRSF10D, DEF8, HMOX2, NKIRAS1, CDC37L1, RAB30, ARID3A, BAMBI, STK17B, POLR2L, NEU1, RGS16, TMEM38A, SOWAHC, TUBB3, FTL, HIPK1,
AC241377.1, SGK1, TAF13, WASHC2A, MAPRE2, HCCS, KBTBD8, RAMAC, RPS3AP26, CSF3, HLA-A, KRTAP2-3, TST, NXF1, NAGK, TEX14, EHD1, TPH2, WDR47, ELOA, AC009022.1, HAPSTR1, ZNF654, HYCC2, NOCT,
TNFSF9, SBDS, ITPRIP, FEM1C, MICA, UAP1L1, IER5, NRBP1, ARL4A, SELENOK, C3orf52, KRT36, FKBP14, ABHD17A, RSRP1, LRWD1, CDKN1C, MYL6, ZCCHC3, ZEB1, PNP, JPT1, ATP6V0D1, GADD45B, SMPD1,
EIF2B2, GLA, C19orf12, SAFB2, SFN, COX20, ILK, TUBB2B, SLC25A4, R3HCC1, ETS2, OSTM1, SERPINB9, RBP1, SPTY2D1, H2AJ, TPRG1L, GPR55, OAT, CAVIN1, ATP6V1G1, ZCCHC12, PDE12, AP1S2, HSPA2,
COL7A1, RP1-34B20.4, USP38, AXIN2, ABHD5, LIG4, CDC25A, ANKRD52, PLK2, SERTAD1, SUPT5H, IER2, BAK1, CEBPA, SLC6A8, SP5, MFSD11, KDM5B, LAMA2, H1-10, TUBB2BP1, SEC14L2, ZNF80, SMIM13, RHOB,
HYAL1, SAP18, NKD1, CAMKV, RASL11A, EXOC7, MNT, KLHL21, PITRM1, ABCB6, CLK1, PAG1, IRF7, SLC25A44, PGM2L1, IL10RA, KCTD20, TMEM158, DICER1, ANXA5, C6orf141, PKD1L1, RNF113A, ADI1, STX3,
GLUL, CTR9, AL513122.1, ARL6IP1, FSCN1, NCEH1, GCGR, SERPINI1, PPP1R3F, BTG3, ZNF280A, YOD1, ENTPD7, TUBB4B, SDCBP, BBS1, POLR2A, DUSP2, JMJD6, MCL1, TENT5C, INSIG1, TUBB6, RDH10, SSPOP

Down-regulated or lower (250):
HMMR PKD2 TANGO6 PROM1 SLC7A11 EXOC4 TMEM209 GUF1 NR2C2 KLHL5 PPP1R9A AARS1 INTS8 MBNL2 UQCC2 NIBAN1 PSAT1 SYT1 CNTRL KLHL36 DENR LAMP1 SSR1 FZD6 IARS1
TICAM2 ELF3 TBCK GPT2 CASP4 RUSF1 ZNF658 ABI2 CDC27 HLTF HPS4 PAK2 LDAH FUT8 LARS1 WARS1 CUX1 DDX60L FGF2 INTS2 NUP205 PKN1 SKAP2 MTIF2 MBLAC2
CBX5 TRUB1 KICS2 RAD23A TRIM2 TJP3 S100A14 CEP120 PIGK RP1-4G17.5 DNAJC13 ANO1 ESRP1 AIG1 NEMP1 XIAP RINL CDH1 CCDC117 HADHA TNKS DHRS3 ASS1 PATJ CFAP97
SPG11 FRAS1 OR51B4 EPHA1 PARN VAPA SEPTIN9 ICA1 DCTN4 NUDT12 NEO1 PCK2 WWOX ZNF507 HES1 RCN1 CARS1 ZRANB3 ERBB2 PHIP PEX1 ARHGAP19 CUTC THNSL1 ITGB1
ISOC1 CMTM4 MRPL24 RAD50 ENDOD1 DNAJA3 STYX LRATD2 MOCOS SCNN1A PTPN11 KRCC1 TRMT1L CIRBP TMX4 MRPS18B CTBS ZNF664 EIF4EBP2 CCDC71 METAP1D MLPH FARSB EML2 PLEKHA2
SAMD12 SLC1A4 PMS2 NPIPA5 YARS1 TBC1D5 LIAS RNF141 ARFGEF2 BOD1 GRHL2 ASNS ERCC4 KLHL12 GPX8 C22orf46P ZNG1F IMPACT PAF1 INVS SARS1 MYO5C INTS14 AIMP2 CPSF2
HSD17B6 SLX4IP PSMC1P1 EREG DCTN2 CLDN7 PRIM1 IFT74 YIPF6 RBCK1 XPOT KCNN4 FAM86C1P RMI1 MICU2 LNPEP SMARCA1 RP11-407N17.3 ZNF76 ALPK1 RFX3 ANAPC16 TMED8 MYL12A TMEM125
EIF2S2 XPO7 STEAP2 ADAP1 AKAP10 ETAA1 EXPH5 DNAJC22 ID1 SLC39A10 ZNF397 SARS2 PLCH1 HAUS1 DHX32 SMIM20 LACTB2 DLG3 HEATR6 JDP2 MRPL20 INTS3 ARL6IP6 ZNF32 VOPP1
LYPLAL1 STOX1 LRIF1 SLC49A4 RAD52 LETMD1 TRPT1 MKKS SLC27A2 DCBLD2 BAZ2B PLGRKT FKBP9 RNF169 LLNLF-173C4.2 MFSD6 SLC38A10 ELMO3 COQ5 PSPH SLC9A7 RAP1GAP2 GATAD1 CCDC90B CDK5RAP3
CTD-2574D22.6 PHGDH TMEM87B USP40 KRT7 SIPA1L1 PLS1 BLTP3A SNTB1 GPR180 MALL LRRC20 RHPN1 OMA1 TM9SF3 SLC24A1 NHLRC2 JADE2 RP11-293I14.2 SLC39A11 MBP TRIB3 ACAD11 ABLIM1 BTBD2
